# LJP006 HME1 24H-AT-7519-1.11

Organism: Homo sapiens
Source: Enrichr library LINCS L1000 Chem Pert
Set type: genes differentially expressed after treatment with a drug or compound
Resource: https://clue.io/

Up-regulated or higher (136):
- ACAT2 (acetyl-CoA acetyltransferase 2)
- ACKR3 (atypical chemokine receptor 3)
- ADA2 (adenosine deaminase 2)
- ADAMDEC1 (ADAM like decysin 1)
- ALDH2 (aldehyde dehydrogenase 2 family member)
- ALDH5A1 (aldehyde dehydrogenase 5 family member A1)
- AMFR (autocrine motility factor receptor)
- ANO1 (anoctamin 1)
- AOC1 (amine oxidase copper containing 1)
- APOC2 (apolipoprotein C2)
- AQP1 (aquaporin 1 (Colton blood group))
- ASPN (asporin)
- ATF3 (activating transcription factor 3)
- BHLHE40 (basic helix-loop-helix family member e40)
- CADM1 (cell adhesion molecule 1)
- CCL20 (C-C motif chemokine ligand 20)
- CCL8 (C-C motif chemokine ligand 8)
- CD4 (CD4 molecule)
- CD84 (CD84 molecule)
- CHI3L1 (chitinase 3 like 1)
- CLEC7A (C-type lectin domain containing 7A)
- CLU (clusterin)
- COL5A2 (collagen type V alpha 2 chain)
- CPE (carboxypeptidase E)
- CTSB (cathepsin B)
- CTSZ (cathepsin Z)
- CTTN (cortactin)
- CXCL10 (C-X-C motif chemokine ligand 10)
- CXCL8 (C-X-C motif chemokine ligand 8)
- CYP2E1 (cytochrome P450 family 2 subfamily E member 1)
- DLX2 (distal-less homeobox 2)
- DMXL2 (Dmx like 2)
- E2F2 (E2F transcription factor 2)
- EGR1 (early growth response 1)
- EGR3 (early growth response 3)
- EIF5A (eukaryotic translation initiation factor 5A)
- ENO2 (enolase 2)
- EPHX1 (epoxide hydrolase 1)
- ESR1 (estrogen receptor 1)
- FABP6 (fatty acid binding protein 6)
- FOS (Fos proto-oncogene, AP-1 transcription factor subunit)
- FOSB (FosB proto-oncogene, AP-1 transcription factor subunit)
- FOXF1 (forkhead box F1)
- FTH1 (ferritin heavy chain 1)
- FYB1 (FYN binding protein 1)
- FZD6 (frizzled class receptor 6)
- GADD45B (growth arrest and DNA damage inducible beta)
- GAGE3
- GC (GC vitamin D binding protein)
- GGH (gamma-glutamyl hydrolase)
- GM2A (ganglioside GM2 activator)
- GPM6A (glycoprotein M6A)
- GPNMB (glycoprotein nmb)
- GPX3 (glutathione peroxidase 3)
- GRN (granulin precursor)
- GSTM3 (glutathione S-transferase mu 3)
- GSTP1 (glutathione S-transferase pi 1)
- GUCY1A1 (guanylate cyclase 1 soluble subunit alpha 1)
- H1-2 (H1.2 linker histone, cluster member)
- HLA-DQA1 (major histocompatibility complex, class II, DQ alpha 1)
- ID3 (inhibitor of DNA binding 3)
- IDS (iduronate 2-sulfatase)
- IER3 (immediate early response 3)
- IFI6 (interferon alpha inducible protein 6)
- IFITM1 (interferon induced transmembrane protein 1)
- IGFBP2 (insulin like growth factor binding protein 2)
- IGFBP3 (insulin like growth factor binding protein 3)
- ISYNA1 (inositol-3-phosphate synthase 1)
- ITFG1 (integrin alpha FG-GAP repeat containing 1)
- ITM2A (integral membrane protein 2A)
- ITPR1 (inositol 1,4,5-trisphosphate receptor type 1)
- JUNB (JunB proto-oncogene, AP-1 transcription factor subunit)
- KMO (kynurenine 3-monooxygenase)
- LAMP3 (lysosome associated membrane protein 3)
- LCN2 (lipocalin 2)
- LDHB (lactate dehydrogenase B)
- LRRC17 (leucine rich repeat containing 17)
- LTBP1 (latent transforming growth factor beta binding protein 1)
- MAGEA3 (MAGE family member A3)
- MAGEA6 (MAGE family member A6)
- MAN1A1 (mannosidase alpha class 1A member 1)
- MATN2 (matrilin 2)
- MEF2C (myocyte enhancer factor 2C)
- MLLT11 (MLLT11 transcription factor 7 cofactor)
- MMP1 (matrix metallopeptidase 1)
- MMP12 (matrix metallopeptidase 12)
- MMP9 (matrix metallopeptidase 9)
- MXI1 (MAX interactor 1, dimerization protein)
- NGRN (neugrin, neurite outgrowth associated)
- NLRP2 (NLR family pyrin domain containing 2)
- NR4A1 (nuclear receptor subfamily 4 group A member 1)
- NR4A2 (nuclear receptor subfamily 4 group A member 2)
- NUPR1 (nuclear protein 1, transcriptional regulator)
- ORM1 (orosomucoid 1)
- OVGP1 (oviductal glycoprotein 1)
- PCBP2 (poly(rC) binding protein 2)
- PLAGL1 (PLAG1 like zinc finger 1)
- PLBD1 (phospholipase B domain containing 1)
- PLD3 (phospholipase D family member 3)
- PRKAR2B (protein kinase cAMP-dependent type II regulatory subunit beta)
- PTPRD (protein tyrosine phosphatase receptor type D)
- RBP1 (retinol binding protein 1)
- REG1A (regenerating family member 1 alpha)
- RGS5 (regulator of G protein signaling 5)
- RNASET2 (ribonuclease T2)
- RPS5 (ribosomal protein S5)
- RTN3 (reticulon 3)
- SCG5 (secretogranin V)
- SCGB2A1 (secretoglobin family 2A member 1)
- SDC2 (syndecan 2)
- SERPINA3 (serpin family A member 3)
- SERPINA5 (serpin family A member 5)
- SERPINF1 (serpin family F member 1)
- SFRP4 (secreted frizzled related protein 4)
- SH3BGRL (SH3 domain binding glutamate rich protein like)
- SNX10 (sorting nexin 10)
- SOD2 (superoxide dismutase 2)
- SST (somatostatin)
- STC1 (stanniocalcin 1)
- TMEM45A (transmembrane protein 45A)
- TMOD1 (tropomodulin 1)
- TNFAIP3 (TNF alpha induced protein 3)
- TNFSF10 (TNF superfamily member 10)
- TPD52 (tumor protein D52)
- TPP1 (tripeptidyl peptidase 1)
- TRD (T cell receptor delta locus)
- TSPAN7 (tetraspanin 7)
- TUSC3 (tumor suppressor candidate 3)
- TYROBP (transmembrane immune signaling adaptor TYROBP)
- UCP2 (uncoupling protein 2)
- VNN1 (vanin 1)
- VTCN1 (V-set domain containing T cell activation inhibitor 1)
- WIF1 (Wnt inhibitory factor 1)
- XIST (X inactive specific transcript)
- ZNF331 (zinc finger protein 331)
- ZNF91 (zinc finger protein 91)

Down-regulated or lower (83):
ADGRG2, ADRB2, AGTR1, ATMIN, AURKA, BAG3, BIN1, CA2, CCNA2, CCNB2, CDC20, CDC25B, CENPA, CRK, CSE1L, CSNK1E, CSTF1, DCLK1, DDIT4, DKK1, EDNRB, FSTL1, GAS1, GLOD4, GRWD1,
HOXC6, HPGD, HSPA8, IGFBP4, IVNS1ABP, JADE2, KEAP1, KRT14, KRT15, LASP1, LBR, MAPKAPK2, MAT2A, MELK, MKI67, MKNK2, MRPL12, NNMT, NPY1R, PACSIN2, PCNA, PLAC8, PLK1, PNP, PPP3CA,
PSD3, PTPN12, PTX3, PUF60, PXDN, RALB, RBPJ, RNPS1, RPS11, RPS4Y1, S100A10, S100P, SCAND1, SCEL, SERPINB5, SUV39H1, TCN1, TFF1, TGFBR2, TIMM9, TM4SF1, TOP2A, TPX2, TRAM2, TRIM29,
TUBA4A, TUBB3, TXLNA, UAP1, UBE2C, UBE2S, USP22, XBP1
